# BRD-K10705233_GW405833 hydrochloride_LOVO_6.0_h_40.0_um

Organism: Homo sapiens
Source: Harmonizome dataset LINCS L1000 CMAP Signatures of Differentially Expressed Genes for Small Molecules
Set type: small molecule perturbation
Association: gene-small molecule associations by differential expression of gene following small molecule perturbation
Measurement: gene expression by L1000 assay

Increased expression (66):
POLD4, CXCL8, GDF15, PSAT1, PCK2, MARCKSL1, DDIT3, ANXA3, YARS1, EFS, GALE, DDIT4, SLC16A6, TCEAL9, MCOLN1, LAMB3, SLC7A11, TBX3, MARS1, FRS2, WARS1, KDELR3, TFF1, EIF5A, LAMA3,
STC2, LEF1, AGR2, RAD23B, ATF4, 1060P11.3, MXI1, ASNS, GATA3, PSPH, VEGFA, FBXO7, TSPAN1, CTH, MDM2, FHL2, ARHGEF2, ADGRG2, SLC44A4, DNAJC12, IL6ST, TRBC1, ITGA6, ARF1, PRKCQ,
CTTN, AARS1, NFIL3, GFPT1, ALOX5, NCF4, MEF2C, GALNT7, CTSA, ITM2A, NIBAN1, MAFF, ATF3, EPCAM, TESC, GADD45A

Decreased expression (43):
AMIGO2 AQP1 ATP11B C3 CD24 CDC20 CFD CLCA2 CRYBG1 CSTA DPYD ENPP2 EXT1 FABP5 GJA1 HOPX HSPH1 IGFBP7 KANK1 KCTD12 KRT14 KRT5 KRT6B KRT81 MT1E
MT1X MT2A OSBPL10 PCLAF PEG10 PKM PPL S100A7 S100A8 S100A9 SERPINB3 SRGN TIMM9 TMSB15B TNS3 TXNDC9 ZNF544 ZNF586
